# Expressed Ncstn Δkc Mice GSE115100 1

Organism: Mus musculus
Source: Enrichr library RNAseq Automatic GEO Signatures Mouse
Set type: genes differentially expressed between conditions of a GEO RNA-seq study

Up-regulated or higher (250):
Abcg2, Abl2, Actr2, Adam8, Adamts1, Ado, Aebp2, Agfg1, Agps, Ahr, Akirin1, Akt1, Alkbh5, Ampd2, Aopep, Api5, Aqp3, Aqp9, Arf5, Arfip1, Arpc4, Arrdc4, Atp2a2, Atp6v1b2, Atxn7l3,
Atxn7l3b, B4galnt1, Bach1, BC100530, BC117090, Blmh, Btbd19, Bzw1, Capg, Capza1, Carhsp1, Cbl, Cblb, Cbr3, Ccdc71l, Ccnb1, Cct4, Cdca4, Cdcp1, Cdt1, Prn, Clic4, Cmtm6, Cnot6, Cpne1,
Crk, Ctsl, Cxadr, Cyb561, Ddx39a, Dennd2c, Dio2, Dlk2, Dll1, Dnajc5, Donson, Dsg3, Dusp7, Edem1, Ehf, Eif1a, Eif6, Enah, Eno1, Epgn, Ets2, Fam162a, Fam171a2, Fam43a, Fcgbp,
Fgfr3, Frmd8, Galnt3, Galnt6, Gas1, Ggh, Gk, Glrx, Gm9845, Gna13, Gnb2, Golga7, Golph3, Gpaa1, Gpc4, H2az1, H3c3, H3f3a, Heatr1, Hprt1, Hrnr, Icam1, Ier3, Igf1r, Igsf3,
Il13ra1, Ints5, Itga3, Klf18, Klk13, Klk6, Klk8, Klk9, Krt6b, Lancl1, Lbr, Lce1k, Litaf, Lpo, Map2k4, Masp1, Mmp28, Mms22l, Mon2, Mxd1, Myd88, Naa25, Nfkb1, Noc4l, Arc,
Nop9, Nppb, Nras, Nubp1, Nubp2, Nudt5, Or2y7, P4hb, Pafah1b2, Pak6, Panx1, Pard6g, Pcgf6, Pfkl, Pgam1, Pglyrp3, Pgs1, Pi15, Pi4k2a, Piga, Pigm, Plekhb2, Polr1d, Porcn, Ppp1cc,
Ppp4r1, Prdx1, Prg4, Prss27, Ptbp3, Ptges, Ptpn1, Rab31, Ran, Rbms1, Rcc2, RP24-560O24.2, Rpl10-ps3, Rpl10a, Rpl3, Rpl34, Rpl9, Rplp0, Rps12-ps3, Rps14, Rps15a, Rps5, Rps6ka1, Rps6ka4, Rps7,
Rps8, Rptn, Sbno2, Scap, Sdcbp, Sema5a, Serinc3, Serpinb2, Sft2d1, Sft2d2, Sh2d5, Skic3, Skic8, Slc10a6, Slc16a1, Slc17a5, Gda, Slc25a17, Slc25a48, Slc2a1, Slc39a14, Slc4a7, Slc5a1, Slc6a14, Slc7a5,
Xdh, Spin1, Spred1, Sprr2a1, Sprr2a2, Sprr2f, Sprr2j-ps, Sprr5, Ssr4, Stat3, Stfa1, Stfa3, Stk17b, Stom, Stx12, Surf4, Susd6, Tbc1d10b, Tbc1d14, Tbcd, Tbk1, Tcf23, Tcirg1, Tgm1, Tjap1,
Tmed2, Tmem165, Tmem59, Tnfaip6, Tnfrsf1a, Traf3, Traf7, Trappc10, Trex2, Trim28, Trim8, Twf1, Ubac2, Ube2d2a, Ugcg, Urah, Utp15, Vamp3, Vbp1, Wdr5, Wnt10a, Wnt4, Zdhhc18, Zfp52, Zfp92

Down-regulated or lower (249):
Gm14676, Ppp1r13b, Sez6, Gm3375, Gm16394, Cpxm2, Gm28344, Pfdn5, Arl3, Rps17, Gm5270, Gm9630, Cdv3-ps, GM21750, Rps23, Smc3, Setbp1, Cgnl1, Gm8730, Fam25a, Golgb1, Gm13437, Gm13597, Rbm17, Tpt1-ps3,
Gm11875, Alox12, Rps3a3, Rpl19, Gm13194, Krt90, Gm13508, Gm14138, Gps2, RP24-380D10.3, Gm8770, Gm12912, Lars2, Gm5279, Zc3h13, Nupr1, Gm6352, Gm12901, Gm12643, Edf1, Krt13, Ache, Rpl34-ps1, Akap12, RP24-155I9.1,
Aldh2, Rpl7a-ps12, RP23-144N15.3, Gm29668, Btf3-ps3, Ndufb10, Rpl38, Rbx1-ps, mt-Atp6, Gm43498, Gm37116, Rpl12-ps2, Gm14639, Gm13408, GM15662, Tshz2, Gm5864, Gm9517, Gm8292, Paqr5, Gm12263, Atp5if1, Gm33707, Gm5946, Map1b,
Gm15732, Smarcc2, Gm8019, Gm5513, Gm16425, Anp32a, Cdkl5, Llph-ps2, Smc1a, Gm5841, Taf9-ps, Gm5828, Scel, Ndufb3, Gm14681, Bod1l, Tmem170, Ogn, Gm6829, Gm9294, Hspa2, Gm14412, Rpl35-ps1, Nsrp1, Eps8l3,
Ldb2, Gm12338, Gm12482, Gm19013, Pdap1, Adgra3, Gm7146, Gm13500, Dapl1, Fam177a2, Fam50b, Gm12461, Tmc3, Rdx, Gm6136, Gm29610, Gm17132, Nectin3, Gm5869, Rpl19-ps1, Gm8392, D7Ertd443e, Gm13991, Gm12710, Mrgprb9-ps,
Gm8534, Gm7984, Rrbp1, mt-Nd1, Gm5643, Ppig, Mrps15, Pnisr, Neu1, Polr3gl, Gm7565, Gm11703, Gng4, Phyhip, Nrarp, Gm5851, Gm11814, Wipf3, Ccdc177, Cwc15, Ciz1, Pik3c2b, Gm6275, Gm37348, Gm8577,
Cox20, mt-Nd6, Mmachc, Arid4a, Gstm1, Gm5739, Ybx1, Brd7, Gm7312, Gm14046, Fkbp2, Gm11675, Mpc1-ps, Hnrnph3, Skint2, Gm14562, mt-Co1, Rpl36a, Gm4617, Gm11251, Gm14295, Ccpg1, Gm15653, Muc15, Rps6-ps1,
Mtrnr2l7, 4930544G11Rik, Serf2, Amotl2, Sncg, Ebf1, Gm13263, Pnn, Gm11889, Nudc, Gm28661, Gm11224, Sptbn1, Gm9687, Gm29216, Gm7434, Cfap68, Mfap1b, Ccdc66, mt-Atp8, RP24-351P7.2, Gm17450, Gm7424, Rpl21, Gm5778,
Gm20689, Gm10036, RP23-419K14.11, RP23-457I3.2, Ddrgk1, BC067074, Gm12799, RP24-553L18.1, Gm15159, Gnao1, Igfbp5, Gm17060, mt-Nd2, Gm17511, Gm15773, Mettl3, Ik, Cd34, Pqbp1, Gm9372, RP24-313C11.3, Gm4875, Gm15335, Dynlrb1, Cttnbp2,
Gm12390, Gm5871, Gm12804, Gm9278, Itih5, mt-Nd4l, Gm21596, Myl9, Efna3, Tcp1-ps1, Rpl31-ps4, mt-Nd5, mt-Cytb, mt-Nd4, Gm17791, Gm14776, Gm42669, Gsn, Ylpm1, Gm14892, BC005624, Fam241b, Ccdc91, H2af-ps2

Study: GSE115100
